Organism: Mus musculus
Source: Enrichr library RNA-Seq Disease Gene and Drug Signatures from GEO
Set type: genes differentially expressed between conditions of a GEO RNA-seq study
Resource: http://www.ncbi.nlm.nih.gov/geo/

Up-regulated or higher (495):
Zfp1006, Pclaf, Resf1, Armh4, 6820431F20Rik, Creb5, 9530068E07Rik, Abca1, Abhd13, Abi1, Abi2, Adam10, Adamts1, Add1, Add3, Adgrl3, Akap11, Akt3, Alcam, Alg11, Anapc5, Angpt1, Anxa10, Arf4, Arhgap28,
Arhgap29, Arhgap5, Arid4b, Arl1, Armc10, Armcx2, Armcx3, Atl3, Atp2b1, Atp2c1, Atp6v1g1, Atp8a1, Atrnl1, Atxn7l3b, B230219D22Rik, Samtor, Bclaf1, Bmi1, Bmpr1a, Bmpr2, Bnc1, Bnip3, Bnip3l, Bpnt2, Btf3l4,
Bzw1, C1d, Cacnb4, Cald1, Calr, Calu, Capn6, Capza2, Casd1, Cbfb, Cbx5, Ccdc50, Ccn4, Ccng2, Ccni, Ccny, Cd24a, Cd300lf, Cdc16, Cdc42, Cdc50a, Cdh11, Cdkn1c, Cfl2, Cggbp1,
Chchd2, Chd3, Cibar1, Clk1, Cnot6, Cnot7, Cntln, Col1a2, Col3a1, Col4a5, Cop1, Copa, Copb1, Cops2, Cox7c, Cpe, Csde1, Csnk1a1, Cstf2t, Ctdspl2, Ctnnb1, Ctsb, Cux1, Cxadr, Cyp26b1,
Pramel48, Dcaf8, Ddx17, Ddx5, Ddx50, Dhrs3, Dmd, Dnaja1, Dnmt3a, Dpp8, Dpy19l1, Dync1li2, Dynlt1b, Dzip3, Ecm1, Edil3, Eef1a1, Efnb2, Egln1, Eid1, Eif3e, Eif4a2, Eif4g2, Epha3, Epha7,
Erbin, Ero1a, Fads1, Fam168b, Fam32a, Flrt3, Fmr1, Fndc3a, Foxp1, Fras1, Fstl1, Fyttd1, Fzd4, Fzd7, Gabarap, Galnt7, Gas1, Gata6, Ghr, Gm10182, GM10718, GM10719, GM10721, GM10800, GM10801,
Gm15500, GM15662, Mtrnr2l7, Gm21092, Gm28438, Gm29216, Gm4631, Rps7-ps3, Ncoa4-ps, Gm8113, Gng10, Gng2, Gpc3, Gprasp1, Grb10, H1f0, H3f3a, H3f3b, Hbp1, Hdac2, Hdgfl3, Hipk3, Hmga2, Hmgb1, Hmgn1,
Hmgn2, Hmgxb4, Hnrnpa0, Hnrnpc, Hnrnpk, Hnrnpr, Hook3, Hoxa5, Hoxc5, Hp1bp3, Hsp90b1, Hspa13, Hspa5, Id2, Idh1, Igf2, Igfbp3, Igfbp4, Igfbp5, Ildr2, Irf4, Isoc1, Itfg1, Itgb1, Itm2a,
Itm2b, Kdm3a, Kdm5a, Kdm5b, Kifap3, Klhl24, Klhl7, Klhl9, Lamp2, Laptm4a, Lars2, Lbh, Lcorl, Lgr4, Lhfpl2, Lix1l, Lpl, Ltbp1, Maged1, Maged2, Magt1, Man1a, Manea, Map3k1, Marcks,
Marcksl1, Marf1, Matr3, Mcl1, Meis1, Meis2, Mest, Mettl9, Mex3c, Mgst1, Mib1, Micu2, Mmd, Mmp2, Mob4, Morf4l1, Morf4l2, Mpdz, Mrfap1, Msantd4, mt-Atp6, mt-Co2, mt-Cytb, mt-Nd1, mt-Nd3,
N4bp2l2, Naca, Narf, Nbr1, Ncam1, Ncapd2, Nedd4, Nek7, Neo1, Net1, Nfib, Npr3, Nr2f2, Nrep, Nrip1, Nt5c3b, Nuak2, Nucks1, Nudt21, Oga, P4ha1, Pafah1b1, Pafah1b2, Paip1, Paip2,
Pak5, Pals1, Pank3, Pbx1, Pcdh18, Pcm1, Pcmtd2, Pcyox1, Pdcd4, Pde5a, Pdgfra, Pdia3, Pdk1, Peg3, Pfn2, Pgap1, Pgrmc1, Phip, Picalm, Pik3c2a, Pja2, Pkd2, Pkia, Pkp1, Plagl1,
Plat, Pls3, Pnpla8, Pnrc2, Podxl, Pogk, Polr2m, Polr3k, Postn, Ppp1cb, Ppp1r9a, Ppp4r3b, Prkar1a, Prkd3, Ptafr, Ptbp2, Ptgr1, Ptma, Ptn, Ptp4a1, Ptpn13, Qki, Rab11a, Rab14, Rab18,
Rab2a, Rabgap1, Rarb, Rasa1, Rb1cc1, Rbbp4, Rbm3, Rbm39, Rbms3, Rcbtb2, Rcn2, Rev3l, Rhobtb3, Rhoq, Rhou, Rmnd5a, Rnf11, Rnf2, Robo1, Rorb, Rpl14-ps1, Rpl15, Rpl17, Rpl22l1, Rpl23a-ps3,
Rpl3, Rpl36a, Rpl39, Rpl7, Rpl9, Rps27, Rps27a, Rps4x, Rtn4, S1pr3, Scd2, Sdcbp, Sec23a, Sec62, Selenop, Sema3c, Senp6, Serinc1, Serinc3, Serp1, Serpinh1, Sesn3, Sf3b1, Sfr1, Sfrp1,
Sh3bgrl, Shoc2, Skap2, Skp1, Slain2, Slc44a1, Slf2, Smad5, Smarca1, Smarce1, Smim10l1, Smug1, Snx6, Sox11, Sox4, Sp3, Spag9, Spast, Spcs2, Spg21, Spin1, Sptssb, Srp54b, Srsf3, Srsf7,
Ssr1, Ssr3, Stk26, Stmn1, Strn3, Stx7, Sulf1, Sumo1, Sumo2, Syne2, Tcaf1, Tceal9, Tcf12, Tcf20, Tec, Tfdp2, Tgfb3, Tgfbr1, Tia1, Timp3, Tm9sf3, Tmed2, Tmed7, Tmem106b, Tmem167,
Tmem255a, Tmem263, Tmem33, Tmem47, Tmem59, Tmem65, Tmpo, Tmsb4x, Tmtc2, Tmtc4, Tmx1, Tmx4, Top2b, Tpt1, Trim35, Tsc22d1, Tshz1, Tspan3, Ttc3, Tulp4, Tusc3, Tut4, Twsg1, Ubd, Ube2b,
Ube2d3, Ube2e3, Ube2g1, Ube3a, Ugp2, Uqcrc2, Uqcrh, Usp1, Usp47, Vdac3, Wdr26, Wdr82, Wls, Wnt7b, Wt1, Wwtr1, Xiap, Xkrx, Xpr1, Yme1l1, Ywhaq, Ywhaz, Zbtb41, Zc3h14, Zdhhc20,
Zfand5, Zfand6, Zfp266, Zfp354c, Zfp386, Zfp397, Zfp518a, Zfp606, Zfp617, Zfp62, Zfp644, Zfp68, Zfp91, Zim1, Zkscan1, Zmym2, Zfp148, Zfp260, Zfp292, Zfp740

Down-regulated or lower (496):
Hmmr, Aff4, Flna, Cltc, Myh9, Ftsj3, Rpl26, Rps15, Rpl32, Ptges3, Mcm5, Prpf40a, Tubb6, G3bp1, Clic4, Dis3, Rplp2, Gcn1, Supt6, Hyou1, Kdr, Krt8, Ybx1, Ncapg, Pcna,
Ahcyl, Bend4, Snd1, Kars1, Usp9x, Mdn1, Slc25a5, Rpl19, Cct2, GM20390, Got2, Ipo5, Lin28b, Cdc20, Gtpbp4, Rps26, Ppia, Actn1, Gapdh, Nasp, Bcat1, Eif4g1, Atp2a2, Dsp, Fdps,
Tuba1a, Rars1, Anln, Cct5, Coro1c, Eef1d, Bbx, Hells, Mtap, Rps6ka6, Parp1, Sptbn1, Tomm70a, Idi1, H2bc12, Cyb5b, Afdn, Pmp22, Magi3, Kif11, Dync1h1, Amot, Pa2g4, Nme2, Krt18,
Braf, Rpl14, Slc2a1, Ftl1, Birc6, Wdr3, Akr1b1, Nsun2, H1f1, Actg1, Pgam1, Sptan1, Rpl10a, Rps17, Gm9531, Sf3b3, Rpl28, Ebna1bp2, Rpl41, Ubb, Odc1, Btaf1, Oat, Cct3, Foxo4,
Eif5a, Tpp2, Rpl37a, Mars1, Dusp9, Mybbp1a, Igf2bp1, Trim71, Nfxl1, Mterf3, Eif2s1, Gars1, T, Cebpz, Ap2b1, Rps2, Lgals1, Has2, Vars1, Nup98, Psmd2, Cad, Uhrf1, Hmgcs1, Trip12,
Eprs1, Pum3, Xpo4, Soat1, Rpl3-ps1, Rpl8, Ankrd11, Vcp, Fem1b, Ran, Sae1, Rfwd3, Rpl13a, Stip1, Dstn, Cse1l, Rplp0, Nup107, Rif1, Dnmt3b, Dhcr24, Greb1l, Itpr1, Txn1, Tbx20,
Tubb4b, Snrnp200, Gmps, Gemin5, Rps14, Edem1, Nme1, Gja1, Emb, Nrp1, Eno1, Suv39h1, Cenpf, Arhgdia, Eif4a1, Alyref, Mcm3, Trim28, Hspa8, Eif1a, Cul4b, Dnmt1, Ranbp2, Nucleolin, Hspe1,
Vcl, Wdhd1, Gm38393, Nup85, Mthfd1, Eif3i, Dnajc2, Zfp568, Uba1, Uck2, Rps19, Map4k4, Ctnnd1, Myo10, Rpl18, Mcm2, Prtg, Ppp1ca, Rpl23a, Ccng1, Fkbp4, Ckap5, Morc4, Elovl6, Unc5b,
Rpl4, Rpl35, Eif3l, Smc4, Phb1, Ints2, Hsph1, Utp20, Rrn3, Srsf1, Gm28661, Hnrnpab, Tnpo2, Tkt, Rdx, Hdlbp, Eef2, Tardbp, Pabpc1, Cct8, Hmgcr, Nabp1, Nop56, Ddx3x, Fscn1,
Eif2s3x, Ccnb1, Chd1, Lyar, Myl12a, Rps3, Gatad2a, Tpr, Cdv3, S100a10, Eif3b, Tfdp1, Pes1, Ahnak, Bex1, Wdr43, Rps18, Slc4a7, Rps9, Lin28a, Smc2, Tubb5, Fth1, Rpl27-ps3, Slc16a1,
Etf1, Iqgap1, Shmt1, Gls, Canx, Ddx21, Trp53inp1, Cmah, Prrc2c, Sec61a1, Larp1, Otud4, Nmt2, Abcf2, Rangap1, Ddx39a, Cnot1, Ybx3, Chd4, Cacybp, Tfrc, Atp1a1, Gm10275, Actr2, Hspa9,
Rsl1d1, Lbr, Rpl11, Gm15459, Abce1, Acly, Lamp1, Serbp1, Smarca5, Atic, Ewsr1, Impdh2, Nop2, Zfp106, Hspa4, Ubr5, Rplp1, Jpt2, Nop58, Nufip2, Atp5f1b, Ptbp1, Aars1, Rpl7a, Gm10123,
Hnrnpu, Xpo1, Nup160, Larp4, Tsr1, Cnbp, Gnl3, Rcc1, Eif3a, Nolc1, Cct7, Zc3hav1, Klf6, Polr1a, Gm8730, Immt, Col4a2, Utp4, Rpl6, Nup155, Eif3c, Srrt, Cct4, Psme4, Usp16,
Hprt1, Uba52rt, Rock2, Rps5, Psmd1, Mcm7, Utrn, Ppid, Scd1, Set, Tpm4, Peg10, Prpf19, Tjp1, Wdr75, Brca1, Hmga1b, Ubr4, Usp7, Wdr77, Rrm1, Cip2a, Eif3d, Pkm, Mat2a,
Smg1, Eef1g, U2af2, Flnb, H1f3, Eif3j2, Rps28, Ppa1, Plec, Sall4, Ppm1g, Supt16, Smarca4, Pnpt1, Stard8, Rpl37, Dst, Ppat, Rpl10-ps3, Psat1, Npm1, Slc38a4, Eif4a3, Ldha, Ca2,
Huwe1, Sprr2a2, Pwwp3b, Ccdc107, Kbtbd8, Rpl38, Cfl1, Nopchap1, Tnpo1, Psmd12, Srrm2, Bms1, Rps12-ps3, Mak16, Fasn, Eif4h, Nars1, Pfn1, Glud1, Utp18, Nudt4, Ahctf1, Wnt5a, Hsp90ab1, Hnrnpf,
Kpna2rt, Txnrd1, Polg, Umps, Ddx46, Nrp2, Eno1b, Hdgf, Gspt1, Psme3, Rack1, Rps10, Naa50, Mki67, Kpnb1, Nol8, Fn1, Kif20a, Elp1, Galnt1, Pdcd11, Nup133, H2bc18, Tpm3, Aldoa,
Slc2a3, Rps8, Cripto, Il17rd, Rps2-ps10, Dusp4, Top2a, Slc6a6, Tpt1-ps3, Hspd1, Psme2, Srpk1, Kif20b, Herc1, Tuba1c, Nup153, Gart, Myo1c, Nol11, Rps6, Ubc, Actb, Urb2, Heatr1, Eftud2,
Rbms1, Uba6, Tnks, Ftl1-ps1, Ddb1, Rcc2, Prdx6, C1qbp, Fat1, Psmc5, Ptk7, Rrm2, Aen, Lrrc59, Eif2s2, Rybp, Rpl13, Col4a1, Pfas, Prdx1, Nudc, Irgm1, Cap1, Lars1, mt-Co1,
Ctnna1, Phb2, Rpl18a, Slc38a2, Vim, Dkc1, Prpf8, Cenpe, Uba52, Ipo7, Nup205, Rpn2, Atad2, Ccnd1, Ldlr, H1f4, Impact, Mdm2, Tpm1, Rpsa, Tuba1b

Gene list: Retinoic Acid Embryonic Stem Cells 2 uM 4 days GSE71802
Study: GSE71802
